CPC001 PC3 24H-diphenyleneiodonium chloride-10.0
Homo sapiens, Enrichr library LINCS L1000 Chem Pert

Set type: genes differentially expressed after treatment with a drug or compound
Resource: https://clue.io/

Up-regulated or higher (40):
- HOXA11 (homeobox A11)
- NKAPD1 (NKAP domain containing 1)
- GNL3L (G protein nucleolar 3 like)
- BHMT2 (betaine--homocysteine S-methyltransferase 2)
- AASS (aminoadipate-semialdehyde synthase)
- CTBP2 (C-terminal binding protein 2)
- DKK3 (dickkopf Wnt signaling pathway inhibitor 3)
- MFNG (MFNG O-fucosylpeptide 3-beta-N-acetylglucosaminyltransferase)
- ACTG1 (actin gamma 1)
- RAD50 (RAD50 double strand break repair protein)
- GRN (granulin precursor)
- ADD3 (adducin 3)
- RAP1GAP (RAP1 GTPase activating protein)
- APOE (apolipoprotein E)
- COL4A3 (collagen type IV alpha 3 chain)
- DTX2 (deltex E3 ubiquitin ligase 2)
- NALF2 (NALCN channel auxiliary factor 2)
- WASHC3 (WASH complex subunit 3)
- DNAJB2 (DnaJ heat shock protein family (Hsp40) member B2)
- BBS4 (Bardet-Biedl syndrome 4)
- LHX1 (LIM homeobox 1)
- IFNW1 (interferon omega 1)
- FDFT1 (farnesyl-diphosphate farnesyltransferase 1)
- EFCAB11 (EF-hand calcium binding domain 11)
- TLCD3A (TLC domain containing 3A)
- KLHL26 (kelch like family member 26)
- AHNAK (AHNAK nucleoprotein)
- NUDT21 (nudix hydrolase 21)
- DNAI2 (dynein axonemal intermediate chain 2)
- EI24 (EI24 autophagy associated transmembrane protein)
- ASXL2 (ASXL transcriptional regulator 2)
- NOSIP (nitric oxide synthase interacting protein)
- TAF1A (TATA-box binding protein associated factor, RNA polymerase I subunit A)
- PLEKHH3 (pleckstrin homology, MyTH4 and FERM domain containing H3)
- KATNA1 (katanin catalytic subunit A1)
- ADH5 (alcohol dehydrogenase 5 (class III), chi polypeptide)
- TCP11L1 (t-complex 11 like 1)
- DNASE1L1 (deoxyribonuclease 1 like 1)
- HEMK1 (HemK methyltransferase 1, mitochondrial release factors N(5)-glutamine)
- ABR (ABR activator of RhoGEF and GTPase)

Down-regulated or lower (12):
- ANKRD12 (ankyrin repeat domain 12)
- GAPDH (glyceraldehyde-3-phosphate dehydrogenase)
- MFSD1 (major facilitator superfamily domain containing 1)
- ADCY1 (adenylate cyclase 1)
- TRIB1 (tribbles pseudokinase 1)
- CHML (CHM like Rab escort protein)
- CD81 (CD81 molecule)
- AURKA (aurora kinase A)
- CCNC (cyclin C)
- IFT81 (intraflagellar transport 81)
- ARID3B (AT-rich interaction domain 3B)
- LSR (lipolysis stimulated lipoprotein receptor)
